# CPC006 HT115 6H-arachidonyl trifluoro-methyl ketone-80.0

Organism: Homo sapiens
Source: Enrichr library LINCS L1000 Chem Pert
Set type: genes differentially expressed after treatment with a drug or compound
Resource: https://clue.io/

Up-regulated or higher (73):
CNPY2, CCR3, RGS10, IGHM, TRPV6, TFDP2, FGA, B3GALT1, APEH, AKR1C1, SH3BP5, CBL, KIF5C, ADH5, PTK2B, ASAP3, ALDOB, ERGIC3, MBNL2, SEC63, PSMA2, SLC14A2, NPRL3, CHMP1B, CARMIL1,
CACYBP, SMC1A, LAP3, CASKIN2, SOS2, G6PC2, CLN3, LOXL1, CAPZB, AMZ2, PCLAF, GAR1, ZWINT, CPNE6, FOXC2, METTL4, ALDH3A2, CYP51A1, DICER1, ANKRD12, ATP2B1, SYNGR3, CD47, MELK, NR0B2,
ESR1, CDHR1, MISP, BTK, DTNB, AKR1A1, HSP90B1, CEP97, ERLIN1, CD81, NR0B1, AKIRIN2-AS1, BNC2, HNF4A, CTNNAL1, ATP6V0C, EP300, ABCA1, POLD4, DTL, CLDN7, CRY2, FN1

Down-regulated or lower (75):
ZYX BZW1 ADAM17 ITGA2B ZNF79 HBS1L TMEM131L EXT1 CD163 ZSCAN16 RRN3 LDAH CYP2R1 L1CAM NEU2 ARID4B CPA2 PDE4DIP ABI2 NPY ZSCAN12 APMAP ZNHIT2 CHML CLEC1B
CPNE3 ALDOA CCNC ALDH9A1 EID1 CHD3 CAST CDC42EP1 COX7C ITPKC IGFALS DUSP6 ATF7IP ATP2B2 ZNF787 KCNJ12 ZNHIT6 ASXL2 LRP10 INHBE LIG3 ZNF783 ITCH ATF4 PHC1
IDH2 CMPK1 NTRK2 FOXG1 AFF1 LOC100508797 APOA1 CDC42BPA ADRA1A LMF2 ASPM CPA1 ZZEF1 TEAD3 GTF2E2 CCHCR1 PTCRA ZNHIT3 ADI1 L1TD1 DOCK6 NRAS FAH BCAP29 EYA2
